BRD-K12393722_1-benzhydryl-4-[(5-methyl-4-nitroisoxazol-3-yl)carbonyl]piperazine BRD-K12393722_A375_6.0_h_10.0_um
Homo sapiens, Harmonizome dataset LINCS L1000 CMAP Signatures of Differentially Expressed Genes for Small Molecules

Set type: small molecule perturbation
Association: gene-small molecule associations by differential expression of gene following small molecule perturbation
Measurement: gene expression by L1000 assay

Increased expression (49):
1060P11.3, ALDOC, ATF3, BHLHE40, BNIP3, BNIP3L, BTG2, CCL20, CFD, CSRP1, CXCL2, CXCL3, CXCL8, DDIT4, DNAJB1, DUSP1, EGR1, EPB41L2, ETS2, HBB, HCAR3, HMOX1, HSPA1A, HSPA6, IFI27,
INSIG1, JUN, KDM3A, MAOB, MATN2, MBNL2, MT1M, MTUS1, MXI1, MYH11, NEAT1, NFKBIA, NTRK2, PFKFB3, PLPP3, RHOB, RNASET2, RNMT, SLC39A8, SOD2, TNFAIP3, VWF, WSB1, ZFP36

Decreased expression (11):
CD58, TNFRSF11B, RPL27A, AMIGO2, AQP3, RPS11, CYP1B1, RPL38, EEF1D, ALCAM, FAP
